Gene list: LJP008 HCC515 24H-GSK-1059615-1.11
Species: Homo sapiens
Database: Enrichr library LINCS L1000 Chem Pert
Set type: genes differentially expressed after treatment with a drug or compound
Resource: https://clue.io/

Up-regulated or higher (41):
- ABCG1 (ATP binding cassette subfamily G member 1)
- AGR2 (anterior gradient 2, protein disulphide isomerase family member)
- BEX1 (brain expressed X-linked 1)
- C6orf62 (chromosome 6 open reading frame 62)
- CAMK2N1 (calcium/calmodulin dependent protein kinase II inhibitor 1)
- CCL5 (C-C motif chemokine ligand 5)
- CCN1 (cellular communication network factor 1)
- CCN2 (cellular communication network factor 2)
- CDK19 (cyclin dependent kinase 19)
- CLGN (calmegin)
- COL5A2 (collagen type V alpha 2 chain)
- F2R (coagulation factor II thrombin receptor)
- GALC (galactosylceramidase)
- GNG11 (G protein subunit gamma 11)
- GZMA (granzyme A)
- IGFBP4 (insulin like growth factor binding protein 4)
- IL7R (interleukin 7 receptor)
- IRAG2 (inositol 1,4,5-triphosphate receptor associated 2)
- KLF9 (KLF transcription factor 9)
- LBH (LBH regulator of Wnt signaling pathway)
- MS4A1 (membrane spanning 4-domains A1)
- NEDD9 (neural precursor cell expressed, developmentally down-regulated 9)
- NID1 (nidogen 1)
- PDCD4 (programmed cell death 4)
- PDGFC (platelet derived growth factor C)
- PGRMC2 (progesterone receptor membrane component 2)
- PLIN2 (perilipin 2)
- PLPP1 (phospholipid phosphatase 1)
- PLXNB2 (plexin B2)
- POSTN (periostin)
- RGS1 (regulator of G protein signaling 1)
- SEL1L3 (SEL1L family member 3)
- SERPINB9 (serpin family B member 9)
- SLC26A2 (solute carrier family 26 member 2)
- SLC2A10 (solute carrier family 2 member 10)
- SYT1 (synaptotagmin 1)
- TM7SF2 (transmembrane 7 superfamily member 2)
- TPM1 (tropomyosin 1)
- TSPAN13 (tetraspanin 13)
- VAMP1 (vesicle associated membrane protein 1)
- ZMIZ1 (zinc finger MIZ-type containing 1)

Down-regulated or lower (65):
AGPAT5 ALDH1A2 ALOX5 ARPP19 AZGP1 CAPN2 CCL2 CDC42 CEACAM1 CEACAM6 CHI3L1 CPB1 CTSH CTSZ DES DTL EFEMP1 ENPP2 EZH2 FABP5 FOSL1 G0S2 GINS1 GINS2 GPRC5A
GYG1 HSPD1 HSPH1 IL13RA2 IL1RN INSIG1 KCTD12 KLK5 KLK6 MCM10 MCM2 ME2 MYH11 PCNA PDGFRA PIP PLN PNP POLE2 PPA1 PSMG1 RGS2 RPS6KA1 RRAGD RUBCNL
S100A10 S100A9 SCD SCRG1 SERHL2 SFRP1 SLN SOX9 SPINK1 SPON1 STK26 SYNM TFRC TM4SF1 TNC
